Busulfan-9 mg/kg in Corn Oil-Rat-Bone marrow-5d
Rattus norvegicus, Enrichr library DrugMatrix

Set type: genes differentially expressed in rat or human cells and tissues after a compound
Resource: https://ntp.niehs.nih.gov/drugmatrix/

Up-regulated or higher (316):
Abtb1, Acp5, Acta2, Acyp1, Aif1, Akr1a1, Alox15, Alox5ap, Amfr, Apobec1, Apoe, Arap1, Arhgap18, Arhgap45, Arhgef3, Arrb2, Asic3, Atp1a3, Bach1, Bpgm, Bri3, C1qa, C1qb, C1qc, C2,
Capg, Capn15, Cavin3, Ccl5, Ccl6, Ccng1, Cd320, Cd53, Cd63, Cd74, Cdh1, Cdkn1a, Cebpd, Cela1, Chst10, Clec4a3, Clic2, Clta, Clybl, Cma1, Cndp1, Cnn2, Col4a1, Col6a1, Col6a3,
Coro1b, Cotl1, Coxfa4l3, Cpa3, Creg1, Cstb, Ctla2a, Ctsf, Ctss, Cxcl12, Dapk1, Ddx27, Deaf1, Dennd4b, Dhrs1, Dlc1, Dnase1l3, Dohh, Dpf1, Dpp7, Dusp2, Eef1b2, Ehd2, Eif3g, Ets2,
Exoc3l4, F5, Faap24, Fabp4, Farsb, Fbxl5, Fcgr1a, Fcgr3a, Fcgrt, Fcmr, Fcna, Fgl2, Fhl1, Fkbp1a, Flna, Fmnl1, Fth1, G0s2, Gadd45a, Galnt2, Gda, Git2, Gja1, Glmp, Glul,
Gnb1, Gngt2, Gpihbp1, Gpnmb, Gpsm3, Gpx3, Gpx8, Grn, Gss, Gsta2, Gstp1, Hal, Hck, Helz2, Hmga2, Hmox1, Hspa5, Hspa8, Ibsp, Id3, Ifit3, Il16, Il1b, Il2rg, Ilk,
Irf1, Irf7, Isca1, Isca2, Isg20l1, Itgb2, Itm2c, Jchain, Kcna2, Khk, Klf6, Lamp1, Laptm5, Lat, Lck, Lcp1, Lgals1, Lgals3bp, Lilrb4, Limd2, LOC100910973, LOC120101643, LOC366772, LOC498277, LOC641523,
LOC685020, Lrba, Lrg1, Lsp1, Ly86, Lyz2, Mag, Map2k5, Ebf3, Marcks, Mgat3, Mgmt, Mgp, Mkrn1, Morc3, Mov10, Mpp1, Mrps5, Msrb1, Mxd4, Myadm, Nlgn2, Nnat, Npc2, Nptxr,
Npy, Nr1h3, Oas1k, Oasl, Or7a38e, Orm1, Padi3, Pcolce, Pcsk7, Pdlim1, Pecr, Penk, Pglyrp1, Phlda3, Pik3cd, Pilrb2l2, Pip4k2a, Pitpnm1, Pkd2, Pklr, Pla1a, Pld2, Popdc2, Pparg, Ppp1r12c,
Ppp1r18, Ppp3ca, Prelid1, Prex1, Prf1, Prpsap2, Prr13, Psmb10, Psmb4, Psme1, Psme2, Ptpn18, Ptprj, Pts, Pttg1ip, Rab11a, Rab24, Rai14, Rapsn, Rasa3, Rassf5, RGD1561181, Rgr, Rhoc, Rhog,
Rnaset2, Rnf10, Rnf114, Rpl29, Rpl32, Rpl35a, Rpl39, Rpl6, Rps11, Rps15, Rps17, Rps20, Rps3a, Rps7-ps20, Rsad2, RT1-Da, RT1-DMb, S100a4, S100a9, S100b, Samd9, Sdf4, Selenop, Selenow, Septin1,
Septin2, Septin4, Septin5, Septin9, Serpina3m, Serping1, Sert1, Setd1a, Shisa5, Slc40a1, Slc48a1, Slc6a18, Slc7a7, Slco2b1, Slpi, Smad5, Smap2, Smco4, Smox, Smpd1, Smpdl3a, Sod2, Sparc, Spp1, Sptbn1,
Stat2, Stat3, Stk10, Stmp1, Stx1b, Tacr1, Tagln, Taldo1, Tcf7, Tgfbr1, Thpol1, Tmcc2, Tmem134, Tmem176a, Tmem41a, Tnc, Tpm2, Tpm4, Tprg1l, Tpsb2, Tpt1, Triobp, Tsc22d1, Txnip, Ube2l6,
Unc93b1, Uqcrh, Usp18, Vcam1, Vim, Vps51, Vsir, Vwf, Wipf1, Ybx1, Ybx3, Ypel3, Ywhag, Zfp36, Zfp36l1, Zranb3

Down-regulated or lower (284):
Hipk1, Phb2, Pop7, Kat2b, Cdk19, Fbxw5, Lsm14a, Cops4, Cpeb4, Cxxc5, Ddx54, Rpl10a, H1f0, Ncapd2, Ndufa5, Atp5pb, Cdca8, Usp7, Usp5, Ucp2, Tcf19, Hnrnpf, Dlgap5, Cep85, Hk1,
Fbxo9, Nedd4l, Trak2, Sod1, Stt3b, Rrm1, Vdac2, Cdip1, Ube2b, Cmtm7, Rps8, Nup93, Cdk1, Tomm22, Pcna, Racgap1, Zfp644, Cox5a, Larp4b, Chek1, Anp32e, Arhgap11a, Gypc, Eif2s1, Rack1,
Sae1, RGD1563521, Ankrd13c, Baz1b, Tfrc, Top1, Ptpa, Ypel4, Xpo1, Gins1, Rpl12, Alas2, Sirt7, Ppp1cc, Ola1, Igfbp5, Tcp1, Cenpt, Rnps1, Hp1bp3, Ccna2, Incenp, Zfand6, Rpsa, Atp5mc3,
H2ax, Dstn, Abcb10, RGD1564906, Zmat2, Fcnb, Ndufa3, Mgst1, Mta2, Pcbp1, Nedd8, Gclc, Psma4, Ncaph2, Cdkn2c, Usp33, Rpia, Plac8, Lcn2, Gars1, Stradb, LOC685548, Cltc, Xpo7, Nup210,
Polr2g, Smarcc1, Stk38, Ube2j2, Msl2, Mcm5, Gata1, Nxt1, Lig4, Uba2, Serf2, Bzw1, Gripap1, Anapc5, Cks2, Fech, Clk4, Mybl2, Ostf1, Cyb561a3, Brd7, Atp6ap2, Rbm8a, Dnajc9, Rbm17,
Kgd4, Pabir1, Vdac3, Clk3, Cnot9, Orc6, Cyb5a, Mmp14, Hbs1l, Srsf11, Fancd2, Macroh2a1, Atp6v1a, Anxa1, Prg2, Eif5, Mthfd2, Actl6a, Tmpo, Snx3, Ldhal1, Yju2b, Prps1, Gusb, Rpl23,
Rb1, Hnrnpk, Ints13, Pan3, Itpa, Txn1, Mcm4, Guk1, Adora3, Ndufb10, Ceacam1, Cdc45, Dot1l, Slc30a9, Pip5k1b, Hopx, Emb, Mrpl28, Kel, Alad, Tmem14c, Glcci1, Rpl10, Resf1, Topbp1,
Lmo4, Wbp2, Taf4, Hmgb2, Commd8, Casp2, Kntc1, Fen1, Akt2, Cdv3l1, Zdhhc16, Srgn, Npm1, Rfc1, Pck2, Arhgdib, Marchf6, Ppp1r9b, Rfc3, Pgam1, Babam1, Tubb4b, Rbis, Lig1, Tuba1b,
Lyl1, Copb2, Kifc1, Spcs3, Emc3, Tubb5, Kcnn4, Minpp1, Mrfap1, Haus4, Atad2, Kif18b, Mknk1, Tmed9, Dnmt1, Nsun2, Pnp, Rpl21, Calm3, Cfl1, Stmn1, Gbe1, Hmgn1, Hnrnpm, Slc16a1,
Ckap5, Luc7l2, Atg101, Eri1, Zfp36l2, Tardbp, Snrpb, Rnpep, C1qbp, Serbp1, Arf5, Rbm10, Rps6, Memo1, Dhrs11, Cd36, Hemgn, Hmgb1, Lsm5, Ca2, Tlnrd1, Ap2m1, Cdc50a, Mrps12, Prph,
Rbbp6, Dazap1, Carhsp1, Nudt21, Supt16h, Urod, Kif15, Sf3b2, Rbbp7, Pgp, Tmem256, Nkg7, Snrpel1, Dut, Mki67, Espl1, Sfpq, Ctbp1, B3GNT1, Asns, Dek, Asb6, Mxd3, Psme4, Hnrnpa1,
Abcb6, Mier1, Prdx2, Spc24, Cib1, Sltm, Gmfg, Prc1, Ap1s2
